# BRD-K01436366_-666_MCF7_24.0_h_10.0_um

Organism: Homo sapiens
Source: Harmonizome dataset LINCS L1000 CMAP Signatures of Differentially Expressed Genes for Small Molecules
Set type: small molecule perturbation
Association: gene-small molecule associations by differential expression of gene following small molecule perturbation
Measurement: gene expression by L1000 assay

Increased expression (79):
MAPKAPK2 LRPAP1 FABP4 LYZ SEMA6A NPTX2 SIK3 SPTSSA GPNMB H2BC4 HOPX H2BC8 H1-2 DAB2 GSN NCAM1 PBX3 NEBL VCL H2BC21 BEX1 PRUNE2 MAF GNAS DSP
ZDHHC11 ALDOC FAM117A CPA3 SPTAN1 RPS4Y1 H2BC12L CADM1 SLC12A2 CRIM1 PIK3R3 WASHC4 RHOB MAB21L2 RGCC H2BC12 H2BC7 DNAJC6 GREM1 JAG1 H2AC6 PTGER4 FN1 HLA-B FHL1
SLC6A8 CCND2 ERBB2 STXBP1 1060P11.3 SERPINI1 MAPRE2 H3C10 FTH1 BSG AMFR NDRG1 CAST CD9 LRP4 UBR4 RRBP1 H2AC11 MS4A3 ID3 DSTN TXNIP EPAS1 VAMP1 SAT1
GABBR2 CEMIP2 PCDH9 A2M

Decreased expression (109):
ADCY1, ADH5, AGR2, ALDH1A3, ALDH3A1, ALDH3B2, ASPM, ATF1, B3GNT1, BDH1, BET1, CCN1, CCNA2, CCND1, CD200, CD58, CDK1, CENPA, CFB, CRABP2, CXCL12, CYB561, DCPH1, DLGAP5, DNAJC9,
DTL, ECT2, ELOVL6, EMP1, ESR1, EYA2, F12, FHL2, FXYD3, GABRP, GALNT12, GJA1, HMGB2, HOMER2, HOXC6, ICAM3, IER3, IFITM2, IGF1, IGFBP4, INPP4B, KIF14, KRT19, KYNU, LMNB1,
LRIG1, LY6E, MAD2L1, MAFF, MDK, MED21, MELK, MLPH, MREG, MUC1, MUC16, MYOF, NBN, NEK2, NME4, NR2F6, NUCKS1, OLFML3, PBK, PCLAF, PCOLCE, PDLIM2, PLK1, PLPP2, POLE2,
PPIF, PRSS23, RAB25, RAD51AP1, RBP1, RCAN1, RFC4, RGS10, RPS5, SCGB1D2, SCGB2A1, SCGB2A2, SERPINB3, SLC2A4RG, SLC43A3, SORBS3, SORD, SPDEF, SPINK5, SPON1, TACSTD2, TCN1, TFF1, TFF3, TNNT1,
TOP2A, TPBG, TUSC3, TYMS, UBE2C, WEE1, WFDC2, XBP1, ZWINT
